Organism: Homo sapiens
Source: Enrichr library LINCS L1000 CRISPR KO Consensus Sigs
Set type: genes differentially expressed after knockdown, knockout, mutation or overexpression of the named gene
Resource: https://maayanlab.cloud/sigcom-lincs/#/Download

Up-regulated or higher (246):
ACP5, ADH1C, AHSP, AIF1, AKR7A2, AKR7A3, ALDH1B1, ALDH2, ALOX5, AMIGO2, ANGEL2, ANXA10, AQP9, ARG1, ARL6IP1, ASPM, ASPN, BANK1, BPHL, BRCA1, C1R, C1RL, C3, C4BPA, C7,
CADM1, CALD1, CASP8, CBX3, CCL19, CCNA2, CCNB1, CCP110, CCR7, CD40, CD74, CDC20, CDH1, CENPF, CENPU, CES2, CFD, CFI, CHN1, CKB, CLEC4A, CLEC7A, COL10A1, COL5A1, COL7A1,
COLEC11, COPS7A, CPOX, CPS1, CPVL, CSF2RB, CST3, CSTA, CTNNAL1, CTSC, CTSH, CTSK, CXCL10, CXCL13, CXCL9, CYP2A6, CYP4F3, DAXX, DCXR, DEGS1, DNAJA3, DPYSL3, DUOX2, DUT, EIF2AK1,
EMILIN1, ENO3, EPHX1, F5, FBXO21, FCN1, FECH, FGFR2, FGFR3, FKBP4, FPGS, FRAT2, FXYD3, GAPDH, GAS1, GATA2, GCLC, GGCT, GINS1, GMPR, GOLM1, GREB1, GREM1, GSTA1, HBD,
HDHD5, HLA-DQA1, HLA-DRA, HLA-DRB1, HLF, HNMT, HSD11B1, HSDL2, IARS2, IFI30, IGF1, IGFBP2, IGFBP5, IL1RN, IL2RB, IL33, IL7R, IRAK3, JCHAIN, KLRB1, KYNU, LCN2, LDB3, LEF1, LMNB1,
LMO4, LRIG1, LSM5, LTB, LTF, LUM, LY75, LYZ, MACROD1, MAF, MAFB, MAGEA12, MAGEA3, MAGEA6, MAN1C1, MANSC1, MARCKSL1, MLF2, MMD, MMP12, MMP7, MMP8, MMP9, MNDA, MSMB,
MT1E, MT1F, MT1G, MYBL1, NCAPD3, NEK2, NELL2, NFE2L3, NIPSNAP2, NKX3-1, NLRP2, NMU, NPL, NQO2, NUSAP1, OLFM4, PARK7, PBX1, PCNA, PCYOX1L, PFN1, PHB2, PIM2, PKIG, PKM,
PLA2G12A, PLA2G4A, PLBD1, PLK1, PLTP, POMZP3, PPP3CA, PPT1, PRDX2, PRKAR2B, PRPS2, PSRC1, PTGES, PTMS, PTPRZ1, RACGAP1, RAD23B, RAMP1, RANBP1, RARRES2, RBM38, RIN2, RNF167, RPS4Y1, RPS6KA5,
RRM2, RTN2, RXRA, S100A8, SDC1, SDF4, SELENBP1, SEMA3C, SERPINF1, SH3BGRL, SKP2, SLC16A1, SLC25A11, SLC25A13, SLC25A15, SLC25A46, SLC2A4RG, SLC44A4, SLC6A8, SLCO1B3, SOCS1, SORD, SPCS3, SPON2, SULT1A1,
TACSTD2, TBC1D4, TBC1D9, TBX3, TCN1, TFR2, THY1, TMC5, TMEM123, TMPRSS3, TMT1A, TNC, TNFAIP2, TOR3A, TPI1, TRIB2, TSPAN8, UBE3C, WFDC1, ZMIZ2, ZWINT

Down-regulated or lower (244):
ABCB1, ACLY, ADAMTS1, ADGRG2, ADGRL2, ADM, AGO2, AKAP12, ALAS1, ANKRD11, APBB2, APOLD1, ARHGAP29, ARHGEF10, ARHGEF2, ARMCX1, ASAP2, ASNS, ATF3, ATF6, ATP8A1, ATP9A, B4GALT6, BCAT1, BEX1,
BMP2, BTG1, CA12, CALCA, CALCOCO2, CBLB, CCN2, CCNL1, CD34, CDH19, CDH6, CDKN1A, CGRRF1, CHAC1, CHGB, CHRNA3, COPA, COPB2, CRCT1, CREB3L2, CRYAB, CTSZ, CXCL2, CXCL8, DAB2,
DCTN4, DDIT3, DDX10, DHRS7, DKK1, DLC1, DNAJB6, DNAJB9, DOK5, DUSP1, DUSP2, DUSP5, EFNA1, EGR1, EIF3A, ELMO1, EMP1, EMX2, ESM1, ETV5, EZR, FAM107A, FAM110B, FAR2, FBN2,
FGF2, FHL1, FLT3, FOSL1, FOSL2, FOXD1, FRS2, FYN, FZD4, GAB2, GADD45A, GALNT14, GMFB, GPATCH8, GPC3, GPX3, GPX7, GRIA2, HAPLN1, HAS2, HBEGF, HDAC9, HMOX1, HOXB7, HSPA1A,
HSPB8, IGFBP6, IL1B, IL1R2, IL6, INHBA, ISG20, ITGA10, JMJD1C, KANK1, KCNJ16, KCNK12, KDELR3, KHDRBS3, KLF6, KRT19, LPIN1, LRP2, MAFF, MALL, MAP7, MBNL2, MBOAT7, MCTP1, MEOX2,
MGLL, MN1, MRPS30, MS4A12, MYO6, MYOF, NAPG, NCK1, NDRG1, NDRG4, NEFM, NMNAT2, NPC1, NR4A2, NRCAM, NRG1, OXTR, P3H2, PAM, PAPSS2, PCCB, PCSK1, PDGFD, PDZK1, PEG10,
PELI1, PFKP, PIEZO2, PLCB1, PLCE1, PLK2, PLPP3, PLXNA2, PMAIP1, PNMA2, PODXL, POSTN, PPP1R15A, PPP1R3C, PPP2R5E, PROM1, PRSS3, PSMD2, PTPRE, PTX3, RAB11FIP2, RBM34, RBP4, RCAN1, RGCC,
RGS4, RGS5, RHOBTB3, RIT1, RRAGC, SC5D, SCG2, SCGN, SCRG1, SEL1L3, SERPINB1, SERPINB2, SERPINI1, SERTAD2, SLC26A2, SLC26A3, SLC35G2, SLC38A1, SLC4A4, SLC7A11, SMAD3, SMURF2, SNAP25, SORBS3, SOWAHC,
SOX11, SPAG9, SPRED2, SPRY1, SPRY2, SPRY4, STC1, STC2, STMN2, SWAP70, SYT1, TAC1, TACC2, TAGLN3, TBC1D1, TCP11L1, TCTA, TENT5A, TEX10, TFPI2, TM4SF1, TMED10, TNFAIP3, TNFRSF11B, TOX,
TRAF3IP2, TRIB3, TSC22D1, TTC28, TTC39A, TWIST1, TXNDC9, UBE2L6, UBE3B, UCHL1, USP6NL, VLDLR, YIPF5, YPEL5, YWHAH, ZFP36, ZNF22, ZNF331, ZNF83

Gene set: KALRN
